CRCGN008_HEPG2_24H:P12
Homo sapiens, Harmonizome dataset Carcinogenome Chemical Perturbation Carcinogenicity Signatures

BRD-K63993117 1.27 um perturbation at 24 h in HEPG2 (Carcinogenome)

Set type: small molecule perturbation
Association: gene-small molecule perturbation associations by differential expression of gene following small molecule perturbation
Measurement: gene expression by L1000 assay

Increased expression (51):
PPARG CIAO3 KCNK1 UBQLN2 E2F2 GSTZ1 NR1H2 EGF CD40 SMARCD2 PACSIN3 PLSCR1 JADE2 GPATCH8 CCNA1 GNA15 MAPKAPK5 PSMB8 ICAM1 EBI3 DNASE1 E2F6 MAGEA4 MYH7B KLHDC2
ALG5 ADGRB1 PLCL1 CYCS MCRS1 EPHA3 BPHL CYP2C18 RHCG CCL22 CST1 CLCNKA CST4 UNC50 IKZF1 TNIP1 CLCNKB METTL22 TBP PRKN CST2 LMF1 TMEM165 CABP1 ROBO3
SH3GL3

Decreased expression (33):
- VAT1 (vesicle amine transport 1)
- ST6GALNAC2 (ST6 N-acetylgalactosaminide alpha-2,6-sialyltransferase 2)
- OXA1L (OXA1L mitochondrial inner membrane insertase)
- HSD17B11 (hydroxysteroid 17-beta dehydrogenase 11)
- NGRN (neugrin, neurite outgrowth associated)
- RAI14 (retinoic acid induced 14)
- DDIT4 (DNA damage inducible transcript 4)
- CDC25B (cell division cycle 25B)
- RFC2 (replication factor C subunit 2)
- CCNB1 (cyclin B1)
- HMG20B (high mobility group 20B)
- DCK (deoxycytidine kinase)
- ALDH7A1 (aldehyde dehydrogenase 7 family member A1)
- GDF15 (growth differentiation factor 15)
- ZNF274 (zinc finger protein 274)
- TOMM70 (translocase of outer mitochondrial membrane 70)
- ETS1 (ETS proto-oncogene 1, transcription factor)
- RGS2 (regulator of G protein signaling 2)
- RNF167 (ring finger protein 167)
- LSM5 (LSM5 homolog, U6 small nuclear RNA and mRNA degradation associated)
- HSPA8 (heat shock protein family A (Hsp70) member 8)
- RBM34 (RNA binding motif protein 34)
- NVL (nuclear VCP like)
- ATP6V0E2 (ATPase H+ transporting V0 subunit e2)
- SDCBP (syndecan binding protein)
- FXYD5 (FXYD domain containing ion transport regulator 5)
- AHNAK2 (AHNAK nucleoprotein 2)
- CERT1 (ceramide transporter 1)
- LAMP5 (lysosome associated membrane protein 5)
- DNAJB1 (DnaJ heat shock protein family (Hsp40) member B1)
- CASP3 (caspase 3)
- RNF19A (ring finger protein 19A, RBR E3 ubiquitin protein ligase)
- LRPAP1 (LDL receptor related protein associated protein 1)
